Organism: Homo sapiens
Source: Enrichr library Sciplex Drug Perturbation Signatures 2025
Set type: genes differentially expressed after treatment with a drug or compound
Resource: https://jaspar.elixir.no/

Up-regulated or higher (498):
VPS13C, MIB1, SLC25A16, IP6K1, RPL38, RHBDD3, NRDE2, IPO9, KATNIP, SLC25A43, SLC38A2, FAF1, SLC6A14, SH3GLB2, SNX29, MDM2, ETFA, SLC52A2, ENTPD6, RAP2C, GNPTAB, GNB1, TP53, SH3BP5, TOR1B,
FYCO1, GNAI2, MRPL30, CERS6, SKA2, PPP6R3, BSG, ARMH4, LAPTM4B, SREBF2, OSBPL10, PTK2, PRSS8, ATP8A2, SERPINE1, FBP1, RPL31, AAK1, GIPC1, RFX7, AK1, NF1, CD59, TMEM165, ARID2,
ALG3, ABHD12, STC2, HS6ST3, TMTC3, SCARB1, SOX13, LNX2, TFRC, WIPF1, NOTCH3, SDK1, S100A11, LMBR1, MSI2, PPP3CA, ST3GAL5, OS9, DRAM1, VGLL4, PLOD3, C1QTNF6, RNF121, OGDH, ACTN1,
BCAP31, SFTPA2, LPIN1, PTPRF, TRERF1, PHYKPL, ASXL1, SIPA1L1, MREG, RPL13A, FCHSD2, NIPBL, P2RX4, FUT8, AMIGO2, DDRGK1, ACACA, TNRC6C, STARD10, DDB2, ADNP, AGPAT3, GOLPH3, SLC38A1, ATRAID,
GSN, MAPK8IP3, GANAB, SLC35B4, SPTLC2, THSD4, ASTN2, POLR2D, ESPN, GPHN, CERCAM, COL5A1, VKORC1, FDFT1, ABHD17C, RPL29, POTEF, MXD4, AOPEP, UBR4, FLNA, CELF1, ERMP1, TMBIM6, TLK1,
SCAF4, ICMT, STARD13, SPPL2A, FUCA2, BCKDK, STAU1, SNRPB, FAM177A1, ZCCHC14, SREBF1, MUSK, YWHAZ, SSR3, CDH15, SPAG9, ZDHHC7, EPHA4, RMDN1, DNASE2, USP32, SCARB2, NPRL3, HERC4, CYB561,
ZDHHC20, TRPM7, BCAS1, ENSA, PSMB5, RNF43, SPIRE1, TIMP1, ELOVL6, TNRC18, EP400, YIF1B, PTPN4, UGCG, P4HB, VMP1, TRAM2, GTF2I, LLGL2, CA2, RAPGEF2, HS2ST1, MACROD2, UBE2H, PACS1,
KIAA1217, SPNS1, MAN2A1, CST3, ZNF43, MUC1, GTF2IRD1, CC2D1A, IRS1, EPHA7, ERCC3, KLHL8, TPM1, AP1M2, ESYT2, CEMIP2, PLOD2, ZFR, BBX, ROBO1, UBA52, CUEDC2, NCOA6, TAF1, ORAI2,
UBXN4, TOB1, TMEM135, GPAA1, ZER1, GATAD1, SULT2B1, IREB2, ANAPC11, GPRC5C, ATP6V0B, LMX1B, VASP, DSTN, ECE1, FANCL, CRIM1, AHI1, SPTSSB, CCDC159, METTL6, PHC3, BAZ2B, MLXIP, TACSTD2,
MUC5B, SYTL2, TIMP3, HSPB1, MFGE8, KRT18, QRICH1, MARCHF6, RFC3, PPDPF, LMNA, RPS5, PPM1D, CSNK1A1, STK40, CHSY1, DNAJB12, PYDC1, NR4A1, VPS39, CASKIN2, ATRX, FBXW4, GINM1, NKTR,
IRS2, DPYD, SMYD3, NHSL1, GPRC5A, XIAP, KPNA6, PRPF8, IFI6, RRM2, PPIL2, NPNT, AFF1, CAMSAP1, RTCB, SLC35H1, CAPN8, AKT1, TPM4, COG8, RPL30, SEMA4B, MDGA2, COX8A, DMWD,
CD151, ARHGAP29, SCD, METTL9, TAOK1, PTMS, PEDS1, CA12, CLU, CAMK2G, INPP4B, ZSWIM5, UBC, UQCR11, HMOX2, EEF1A2, CHD6, SLC25A25, PLXDC2, CDK17, TRAPPC1, CUTA, SYTL4, SNX8, PCYOX1,
TMX4, CMTM4, KYNU, MCFD2, ITGB5, KRT8, TRAM1, PDXK, BBS4, ATP6V0D1, CHDH, GALNT6, RPUSD3, CALCR, PPFIA1, CBR4, SSR4, IGFBP5, MPP2, JMJD1C, B4GALT1, RNFT2, P3H1, RAB10, FAM234A,
PROC, STXBP5, BICD1, SRGAP1, PRLR, ZBTB10, PIP5K1A, CCT2, TIMELESS, MYH14, NALF1, TUBD1, PPP4C, MALRD1, LGALS3BP, LY6E, ARFGEF3, LMCD1, CMYA5, NUDT5, WDR26, NPEPPS, CLIP1, TENM3, RNASEK,
SELENOI, RBPMS, ARHGEF28, MARCHF9, RETREG3, ATE1, RRP12, SEMA3C, FHIT, SLC24A3, SLC26A2, MBTD1, CLDN4, NOL10, UBL4A, IGFBP4, CCN5, TSPAN14, ARHGAP39, AP3D1, NLK, TRIO, RGS6, LRPPRC, KLHDC10,
PHACTR4, PDIA6, SSBP4, ATP5F1D, TANC2, TRIP4, BUD23, TAPBP, NMD3, ENTREP1, NINJ1, MACROD1, CUX1, THEM6, POLE, DPY19L1, COX6A1, SP3, CD63, ARRB1, PRKD1, BLTP2, SLCO3A1, CTSD, PUS7,
SLC9A1, SPRED2, PSME4, ERC2, GINS1, GOLM2, SH3GL1, ITSN2, NKAIN1, AGO3, PIGS, SERPINA3, AKAP1, WDR83OS, RNASEH1, CSRP1, ABCG1, HM13, UBA6, ARHGEF3, CLIC3, SERP1, RDH11, CALU, TMEM65,
RASEF, MYO9B, TNFAIP8, TXNDC12, TMSB10, ARFGEF2, LURAP1L, ABI1, PTTG1IP, MYO1D, CLSTN1, ERBB4, SHTN1, EFNA5, WDR20, FERMT2, MBOAT7, RAD51B, HELZ, ATF7IP2, TMEM64, LSM5, NPDC1, KRT19, PKM,
D2HGDH, CELSR2, KCTD20, CPEB4, ZBTB2, ZHX3, CTNNA3, VCL, MB21D2, ATG5, CEPT1, FAM222B, RTN3, PMS1, GOT2, TEX14, FAM107B, LOC102724023, KDM3B, NRG3, SMG6, PCMT1, RPS15, PDE4D, PPP1CA,
WNK1, WBP1L, BASP1, LPCAT3, MARVELD3, DHCR7, THBS1, HGS, MDH2, LGALS3, ACIN1, MYLIP, SHB, PKP4, ADCY9, ULK1, TUFM, TFF3, TESK2, ELOVL1, ZCCHC7, ZBTB25, MYH9

Down-regulated or lower (498):
ABCA5, ACTG1, ADAM17, ADAMTS19, ADAR, ADCY1, ADIPOR2, AGAP1, AGO2, AMZ1, ANAPC5, ANKRD11, ANKRD17, AP1S3, APBB2, APPBP2, APRT, ARFGEF1, ARID1A, ARID1B, ARID4B, ARIH2, ASAP2, ASCC3, ASH1L,
ATAD2, ATAD5, ATP6V0E1, ATP6V1A, ATP8B1, ATP9A, ATXN7L1, ATXN7L3B, AVL9, BAZ1A, BAZ1B, BCAS2, BCAS3, BCAS4, BIRC6, BMP7, BMPR2, BOD1L1, BPTF, BRD10, BRD4, BRIP1, BTBD9, CAMSAP2, CANX,
CAP1, CAPZA1, CAPZA2, CARMIL1, CBL, CBX3, CBX5, CCAR1, CCDC125, CCDC171, CCDC91, CCND1, CCNI, CCT3, CDK13, CDK5RAP2, CDK6, CDT1, CELSR1, CENPF, CENPN, CENPP, CEP135, CHD4, CHKA,
CLTC, CMIP, CNKSR3, COP1, CPSF1, CPT1A, CRTC3, CSDE1, CSTPP1, CTBP2, CTNNA1, CTTN, CUL1, CYP20A1, DAAM1, DCAF10, DCDC2, DDX46, DDX56, DDX6, DHX36, DIAPH1, DIAPH2, DIP2B, DIP2C,
DLC1, DLG1, DMTF1, DNAJB6, DNAJC8, DNPEP, DOCK1, DOP1B, DPP8, DSCAM, DYNC1H1, DYNLL1, EDF1, EEF1A1, EEF2, EEIG2, EIF2A, EIF2AK2, EIF3E, EIF3H, EIF4B, EIF5, EML4, EMP2, ENO1,
ENOSF1, ENOX2, EPB41L5, EPCAM, ERBB3, ERBIN, ESR1, ESRP1, EVL, EXOC6B, FAM120C, FAM20B, FANCC, FANCD2, FBXL17, FGF12, FGF13, FIGN, FOXA1, FREM2, FRMD4A, FTH1, FZD6, GALK2, GALNT15,
GAPDH, GATAD2A, GATAD2B, GCN1, GFRA1, GIGYF2, GLG1, GLRA3, GMDS, GNA12, GNA14, GNAS, GNPDA1, GNPNAT1, GOLGB1, GON4L, GPC6, GRHL2, GSE1, GSK3B, GSTZ1, GTF3C4, H3-3B, H4C3, HERC2,
HIPK2, HLCS, HMCN1, HMGN1, HNRNPA1, HNRNPC, HNRNPU, HSP90AA1, HSPA5, HSPH1, HUWE1, IARS1, IBTK, IFITM3, IGF1R, IGSF1, IMMP2L, INO80, IQANK1, IRF2BPL, ISG15, ITPRID2, IVD, JARID2, KAT6B,
KDM2A, KDM6A, KHDC4, KIAA1671, KIF13A, KIF5B, KLHL20, KLHL5, KMT2A, LAMP2, LARP1B, LARP4B, LATS1, LCOR, LCORL, LDLRAD3, LDLRAD4, LIN52, LRP1B, LRRC58, MACF1, MACROH2A1, MAGI3, MAN1A2, MAP3K20,
MAP4K3, MAP4K4, MAPK1IP1L, MARCHF5, MAST4, MASTL, MBTPS1, MCU, MED13, MEF2A, MEIS2, MEIS3, MKI67, MKLN1, MON2, MRPL13, MRTFB, MTCH1, MTDH, MTHFD1L, MTIF2, MTMR12, MTSS1, MYBL2, MYCBP2,
MYO1B, MYO5C, MYO9A, NAALADL2, NBEAL1, NCAM2, NCKAP1, NCOA2, NCOA3, NCOR1, NCOR2, NDUFS1, NDUFV1, NEK7, NEMF, NFATC2, NFIB, NIPSNAP1, NMT1, NOC2L, NOLC1, NOP58, NOS1AP, NPAS3, NPM1,
NR2F2, NRCAM, NRIP1, NSRP1, NUCKS1, NUDCD1, NUFIP2, NUMB, OAZ1, PABPC1, PAFAH1B1, PARD3B, PARD6B, PBX1, PCLO, PDAP1, PDE7A, PDE8A, PDIA3, PDPR, PDS5A, PHB2, PHF14, PHIP, PICALM,
PIK3R1, PIKFYVE, PITPNA, PITPNC1, PITRM1, PLCB1, PLK2, PMP22, PNISR, POLDIP3, PPA1, PPIG, PPM1H, PPM1L, PPP1R12A, PPP2R5C, PPP3CB, PPP4R3A, PRKAR1A, PRKCH, PRKDC, PRRC2B, PSMA5, PSMA7, PSMD1,
PSMD6, PTBP3, PTCD3, PTGES3, PTPRJ, RAB14, RAB1A, RAB2A, RAB31, RAB3GAP2, RABGAP1, RBBP6, RBBP7, RERE, REV3L, RIN2, RMND1, RNASE1, RNF115, RNF168, RNF38, RNGTT, RPL11, RPL14, RPL15,
RPL3, RPL32, RPL34, RPL4, RPL7, RPL7A, RPL8, RPS12, RPS14, RPS16, RPS2, RPS27A, RPS6, RPS7, RPS8, RREB1, RSRC1, RTN4, RXRA, SARS2, SCFD1, SEC11A, SEC63, SENP1, SENP6,
SEPTIN6, SEPTIN9, SERF2, SERINC1, SETD5, SF3B2, SF3B3, SH3BGRL, SH3RF1, SHANK2, SIDT1, SIK2, SIPA1L3, SLC25A24, SLC25A26, SLC4A7, SLTM, SLX4IP, SMAD2, SMAD3, SMC5, SMCHD1, SMIM14, SOX4, SPATA17,
SPG7, SPIDR, SPTBN1, SRRM1, SRRM2, STAG2, STAT1, STMN1, STRBP, STX8, SVIL, SYCP2, SYNCRIP, SYNE2, TAF15, TASOR, TBC1D9, TBCD, TBL1X, TBL1XR1, TCF25, TET2, TFDP2, TFF1, THOC2,
THRB, TLE1, TMEM131, TMEM150C, TMEM178B, TMOD3, TNPO3, TOM1L2, TOP1, TPD52L1, TPR, TPT1, TRIM25, TRIM33, TRIM44, TRIP11, TRIQK, TRPS1, TTC28, TTC3, TUBA1B, TUBB, TYW1, U2SURP, UBE2D3,
UBN2, UBR3, UBTF, UBXN7, UHMK1, UNK, UPF2, USF3, USP37, VAPB, VPS13B, VTA1, VWA8, WARS1, WASHC5, WDPCP, WDR41, WDR59, WDR70, WWC3, WWP1, WWP2, XPO1, XPO5, XRCC4,
XRCC5, YLPM1, YWHAE, ZBTB37, ZC3H13, ZC3H18, ZFAND6, ZFHX3, ZMYND11, ZMYND8, ZNF217, ZNF251, ZNF277, ZNF518A, ZNF609, ZNF627, ZNF638, ZNF652, ZNFX1, ZNRF1, ZNRF3, ZRANB3, ZZZ3

Gene list: MCF7 SRT2104 10UM 24H
